Silenced gene: FBXO48
Species: Homo sapiens
Database: CM4AI KOLF21J CRISPRi Gene Perturbation Atlas, Harmonizome

Up-regulated genes (234):
ACKR3 ACSL6 ADAM20 ADAM21 ADCY4 ADRA2A ANKRD33 ANKRD63 ANXA8 APH1A AQP5 AQR ARSI BCL3 BLTP3A BTG3 BTN3A2 C11orf87 C1GALT1C1L C5orf47 CAPN14 CASQ2 CCDC71 CCDC83 CCN5
CDC40 CDK6 CDKN1C CEACAM8 CELA2B CEND1 CFAP184 CFAP47 CFAP61 CH25H CHRNB3 CLCN1 CLDN3 CLEC6A CNTF COL4A5 COQ10A CORO1A CORO2A CSGALNACT1 CSMD3 CSRNP1 CTNNBL1 CXCL1 CXCL17
CYB561D1 DLX4 DNAAF10 DND1 DNM3 DRC11 DRD5 DRICH1 ECE2 EGFL6 ELFN2 ELSPBP1 EMCN ERAS ERCC8 ERN2 ETNPPL EZHIP FAM3A FAM3D FCRLB FEV FNDC9 FOXC1 FRK
FRMPD1 G6PC3 G6PD GABRB1 GAD1 GALR3 GCOM1 GFI1B GFRA3 GJA4 GJA5 GLB1L GLS GPR52 GPR78 GRIN1 GSDMA HEY2 HMGA2 HSD17B10 HSPE1 HTR3E IFI27 IL17C ISM2
ITIH4 IZUMO4 JSRP1 KCNJ2 KIAA0825 KLRF1 LHCGR LPA MAGEB3 MAMDC4 MAMLD1 MAP6 MEI1 MGAT3 MINAR2 MMRN2 MNX1 MRGBP MROH7 MXRA8 MYL11 NAIP NBPF10 NBPF14 NBPF15
NFIX NGB NIM1K NOC4L NTSR1 OPLAH OPRM1 OR2L2 OR3A1 OR4D1 OTOA P2RX7 PACS1 PCDH17 PCDHB10 PDCD11 PHETA2 PICALM PIEZO1 PIGF PIK3C2G PIK3R5 PLAAT2 PLK5 PPIC
PPIF PRR29 PRSS33 PRSS38 PRTG PTGDR2 PTPRZ1 RAD21L1 REG4 REN REP15 RGSL1 RNF227 RSPH10B S100A3 SAMD5 SCGB3A1 SCIMP SEMA6D SERPINB3 SHD SLC17A6 SLC17A8 SLC19A2 SLC22A16
SLC2A2 SLC39A5 SLC7A3 SMIM22 SMIM36 SMPX SNAI2 SNTN SNX16 SOX14 SOX7 SPACA9 SPINK4 SPINK9 SPMIP8 SPN SPOCK1 SULT1C2 SULT1C3 TAP1 TCAP TENT5D TEX48 TMEM100 TMEM102
TMEM151A TMEM176B TMEM179 TMEM213 TMEM271 TNNI1 TNS4 TOMM20 TRAF2 TRPV4 TWIST1 TXLNB UPK1A UPK1B UPP2 USH2A VAX2 VSTM2L VWA3A WEE2 XYLT1 YEATS4 ZDHHC11 ZIC5 ZNF132
ZNF3 ZNF503 ZNF516 ZNF543 ZNF575 ZNF664 ZPBP ZSCAN20 ZSWIM4
